Gene list: Folic acid_J82
Species: Homo sapiens
Database: Harmonizome dataset Tahoe Therapeutics Tahoe 100M Perturbation Atlas
Description: Folic acid perturbation in J82 cell line (Tahoe Therapeutics)
Set type: drug perturbation
Association: gene-drug perturbation associations by differential expression of gene following drug perturbation
Measurement: gene expression by RNA-seq

Increased expression (100):
PLOD2, TRIO, NALF1, EXT1, SERPINE1, IGFBP3, ASAP1, FN1, DST, ANXA2, CD44, ABCA1, PALM2AKAP2, ELL2, DCBLD2, SMURF2, KLF7, FNDC3B, ERBIN, PTK2, AHNAK, TXNRD1, OSMR, ATP13A3, NAMPT,
SMYD3, FLNB, UBA6, PODXL, DLG1, ZEB2, CCBE1, YWHAZ, PHACTR1, PTPN14, PTPRG, LIMCH1, PHLDB2, ASPH, RAI14, GBE1, ITGB1, IMMP2L, COL5A1, GLIS3, AFAP1, SLC12A8, MACF1, HEG1, VEGFC,
PLCB4, ADARB1, FRMD6, PPME1, YEATS2, WNT5B, NEK7, COL4A2, MYH9, MICAL2, TPD52, ZNF841, PTPRJ, EIF4G3, NAV2, HIF1A, TEAD1, LAMC1, MKI67, PICALM, ZNF432, RUNX1, TANC2, PTPRM, AGAP1,
AKT3, ZNF804A, IL6ST, CDK17, SMAD3, TENM3, THSD4, DPYD, RAD51B, PRKDC, MYCBP2, FARP1, PRRC2B, NSD2, CEP170, FSTL1, STAT1, SEMA5A, MGAT5, ANO6, TPM1, DYNC1H1, EGFR, RBMS3, SPOCK1

Decreased expression (100):
MT2A, HLA-B, FTL, B2M, MT1X, INTS6, HSP90AA1, HSP90AB1, GAPDH, UBC, TMSB10, NUCKS1, RPL23, IFI6, MARCKS, VIM, RPLP2, PFN1, GOLGA4, TPT1, SLIT2, CALR, HSP90B1, ZFP36L1, RPS8,
RPS6, C6orf62, ZSWIM6, HMGB1, TLE4, TOP2A, ENO1, RPS12, HSPD1, RAB7A, PABPC1, RPL12, PSMA7, GOLGB1, PDIA3, POTEF, PTMA, SQSTM1, RPS3, DEK, RPS13, P4HB, RPL37A, HSPH1, EIF5B,
PPP1R10, ADAM32, HMGA1, APLP2, HLA-A, SPDYA, N4BP2L2, PCBP2, CALM1, EIF1, EIF2S2, SF3B2, RPL9, ABTB2, RPS27A, CTSD, SON, POMP, MYADM, ATP5F1E, ANKRD12, UBAP2, EIF4A1, SEC61A1, MYL12B,
DSTN, S100A10, S100A6, HNRNPA2B1, LOC102724023, DNAJA1, RPS17, SEC31A, RPS21, RPL11, YWHAB, ACBD3, LOC112694756, UQCRB, HDAC9, DNAJC3, ARPC1B, NUCB2, YBX3, RPL19, DDX5, COX4I1, AEBP2, ANKHD1, PPP1R15A
